Organism: Homo sapiens
Source: Enrichr library HDSigDB Human 2021
Set type: gene signatures collected for Huntington's disease research
Resource: https://www.hdinhd.org/

Genes (64):
ADAM8 ADGRD1 AFG3L2 ATP10A CCR6 CHKB COL5A3 COL9A1 CRIPTO CRIPTO3 DYRK4 DYSF FAM43B GON4L GRHL2 IRX1 JRK LHPP LHX5 LHX9 LRRC2 MADD MYO16 NF1 NKD2
OSR1 PAX5 PIK3R5 POLQ PRKCQ PYCARD RD3 RNF215 ROCK2 RYR1 SF3B6 SH3BP4 SH3PXD2A SHOX2 SSB SYNGAP1 SYT8 TACC3 TAL1 TBXT TMC5 TMEM129 TMEM165 UTF1 XK
YY1AP1 ZIC1 ZNF117 ZNF490 ZNF493 ZNF595 ZNF600 ZNF708 ZNF716 ZNF718 ZNF726 ZNF728 ZNF732 ZNF90

Set: Changes In DNA Methylation In Midbrain Of HD Vs Control GSE72778
Study: GSE72778
